Set: CPC006 VCAP 6H-bms-641988-11.1
Species: Homo sapiens
Database: Enrichr library LINCS L1000 Chem Pert
Set type: genes differentially expressed after treatment with a drug or compound
Resource: https://clue.io/

Up-regulated or higher (29):
PWP1, HSPH1, LGI1, ABL1, JMJD7, CCL2, CUL4B, BRD3OS, SORBS3, MAP2K3, ADH5, DPM3, AMDHD2, DOCK2, H2BC8, PLS1, IGHM, CBFA2T2, ERG, ITIH4, CCDC144A, ATXN2L, BCAR3, CFAP68, ST6GAL1,
IDUA, ABI2, PAIP1, AKAP9

Down-regulated or lower (22):
PLEKHH3, BMP7, INTS3, B4GALT7, SHB, CDK10, IDE, LHX1, ASMT, SKIC2, APBB2, CDKN2D, NALF2, REEP5, RBM6, HEBP2, SMNDC1, GM2A, GPX1, CALU, AKT1, BOP1
